Gene set: Probenecid-600 mg/kg in Corn Oil-Rat-Kidney-5d
Species: Rattus norvegicus
Database: Enrichr library DrugMatrix
Set type: genes differentially expressed in rat or human cells and tissues after a compound
Resource: https://ntp.niehs.nih.gov/drugmatrix/

Up-regulated or higher (319):
Abhd8, Abi1, Acaa1b, Acadl, Acads, Acadvl, Acly, Acp2, Acsl3, Acsl4, Actl6a, Acyp1, Akr1a1, Akr7a3, Alb, Amacr, Anapc5, Angel2, Ankrd10, Anxa1, Apoa2, Apoc1, Apoe, Arhgap21, Arl2bp,
Arl8a, Armc5, Asic3, Atg16l1, Atp5f1d, Atp5mc1, Atp5mf, Atp6v0b, Atp6v0e2, B3galnt1, Baz1b, Bckdhb, Bola1, Bsg, C5h1orf210, Ca2, Cavin2, Ccdc126, Cd320, Cdc50a, Cdipt, Chchd3, Chrac1, Churc1, Cln6,
Clpp, Cmbl, Col4a5, Comtd1, Copb2, Cope, Cox7a2l, Cox7b, Cpeb4, Crb3, Cryab, Ctsh, Cubn, Cxcl12, Cyp2c11, Cyp2c6, Cyp2e1, Cyp3a18, Ddc, Decr1, Defb1, Dennd6a, Dgcr6, Diaph1, Dnaaf9,
Dnajc15, Dpp4, Dpp7, Dus1l, Dusp11, Echdc1, Eef2, Eif2s1, Eif4a1, Enpep, Ephx2, Erp29, Exosc4, Fabp1, Fahd2a, Fam180a, Fbxw5, Fdx2, Fgf9, Flna, Fmc1, Fmo1, Fmo5, Fos, Ftcd,
Fth1, Fuom, Fxyd2, G0s2, Gamt, Gc, Gchfr, Gdi2, Ggh, Glrx3, Gnmt, Gprc5c, Gpx3, Grhpr, Grpel1, Gss, Gsta2, Gsta3, Gstp1, Hand1, Hnrnpm, Hp, Hsd17b10, HSD3B, Hspa5,
Hspa8, Hspe1, Iah1, Igfbp2, Inmt, Ipo7, Isca1, Isyna1, Itm2c, Itpa, Ivd, Jup, Kdelr2, Kgd4, Khdc4, Khk, Kifc1, Klc4, Klk1b3, Lage3, Ldha, Ldhal1, Ldhd, LOC100125365, LOC685548,
Lsm5, Ltap1, Luc7l2, Lypla1, Lyz2, Macrod1, Map4k3, Mat2b, Mcrip2, Mdh2, Me1, Mecom, Med21, Mgmt, Mgst1, Mpc1, Mpnd, Mrpl28, Mrpl32, Mrpl53, Mrpl9, Mrps30, Mrps5, Mrps7, Mtarc2,
Mvd, Nap1l4, Naxe, Ncbp1, Ndufa5, Ndufs7, Ndufv2, Nek7, Nipsnap1, Nit2, Nme2, Nr1h3, Nrep, Nubp1, Nudt14, Nudt16l1, Nudt4, Odc1, Oplah, Pah, Pcf11, Pdcd6ip, Pdzk1ip1, Pef1, Pfdn5,
Pgap6, Plin3, Pmpca, Pnpt1, Ppa1, Prdx1, Prkci, Prodh2, Prpf4b, Psma4, Psmb3, Psmb4, Psmb7, Psmc2, Psmd12, Psmd5, Psme4, Rab29, Rbis, Rbm8a, Rbp1, Retsat, Rexo2, Rfx7, RGD1565157,
Rhcg, Rhog, Rmi1, Rnf139, Rpl12, Rpl23, Rpl32, Rpl35a, Rpl39, Rps10, Rps15, Rps17, Rps20, Rps3a, Rpsa, Rreb1, Samm50, Sar1b, Sccpdh, Scoc, Sdhb, Selenbp1, Selenof, Serpina10, Serpina3c,
Serpina3m, Sft2d1, Shmt2, Slc22a1, Slc22a12, Slc22a18, Slc6a8, Slco1a8, Smad5, Smtnl2, Snrnp27, Sod2, Son, Sptlc1, Stard10, Sub1, Suclg1, Sult1a1, Sult1c2a, Sult1e1, Swi5, Tagln2, Tarbp2, Tars2, Tbca,
Tfam, Tff3, Tfrc, Tgm2, Tgoln2, Thap3, Thnsl2, Timm10, Tln2, Tm9sf2, Tmbim6, Tmed2, Tmed7, Tmem147, Tmem150a, Tmem205, Tmem223, Tmem256, Tmlhe, Tob2, Tpd52l2, Tprg1l, Trap1, Trappc6a, Trim28,
Trim35, Trpm7, Tst, Tuba1b, Txndc12, Uap1l1, Ubl3, Ugt2b15, Upb1, Uqcc2, Uqcrh, Urod, Usp33, Vegfa, Wfdc2, Xylb, Ybx1, Yrdc, Zfp36l1

Down-regulated or lower (281):
Uhrf2, Hnrnpk, Mmp2, Slc4a4, Eef1b2, Vmp1, Acss2, Pklr, Larp4b, Nme3, Clcn1, Lactb2, Cops9, Wbp2, Canx, Ndufb8, Ethe1, Tceal8, Acy1, Acaa2, Bzw1, Ccn2, Adss2, Abhd14a, Krt7,
Msrb1, Smagp, Cxxc5, Ndufb5, Gclm, Dgkg, Vdac2, Bmi1, Ces1c, Rab21, Banf1, Copz1, Dnpep, Tcp1, Cdk11bl1, Sypl1, Dcxr, Pex13, Phb2, Txnip, Cd63, Tmem183a, Glmp, RGD1564906, G6pc1,
Fhl1, Pgam1, Ube2b, Tent4b, Bpnt1, Pnrc1, Mrfap1, Scn4a, Cnpy3, Sf3b2, Pnp, Ccni, Ltbp4, Cul3, Ptgr2, Zfp36, Snx3, Pxmp4, Lrp2, Glyatl2, Pyroxd2, Timm17a, C1qc, Napa, Psat1,
Hdac6, Nlrp6, Gatm, Chst10, Pnpla2, Stmp1, Hmgb2, Atad1, Plpbp, Tpm4, Ddx6, Kiaa1191, Tpt1, Hnrnpa1, Sert1, Cdh1, Arf4, Abhd14b, Inhbe, Bri3, Micos10, Cd74, Aadat, Clta, Gstt3,
Smim7, Cela1, Hddc3, Laptm4b, Hsbp1, Tacr1, Rere, Tceal9, Sdcbp, Rab11b, Isg20l1, Rps19, Mrpl43, Rnf130, Tsc22d1, Itgb1, Eci3, Sparc, Bcap31, Anp32e, Plpp6, Atp1b3, Plekhb2, Tmem252, Stradb,
Nnt, Cltrn, Emc3, Popdc2, Hcfc1r1, Pecr, Tspan3, Stard7, Capn15, Galnt11, Slc38a2, Acox1, Egln1, Col4a1, Acta2, Vdac3, Pcbp1, Mgat3, Herpud1, Slc22a5, Pkig, Clpx, Nlgn2, Spp1, Marchf6,
Lrpap1, Phpt1, Btbd1, Slc7a7, Tmed10, Dapk1, Atp5pb, Atp5po, Atp1b1, Psma6, Klf9, Stmn1, Egf, Plpp3, Agxt2, Psmd2, Rnf10, Cpq, RT1-Da, Cisd1, LOC120102456, Smim8, Irf2bpl, Dusp7, Snx5,
Taldo1, Pabir1, Sostdc1, Mrps35, Gclc, Ctbp1, Cdc42, Bdh2, Dio1, Slc37a4, LOC103690178, Spcs3, Nptxr, Pck1, Usp8, Cfl1, Lamp1, Hmga2, Dhtkd1, Hibadh, Rbm39, Rps11, Plac8, Sod1, Folr1,
Clp1, Igfbp5, Hacl1, Dst, Cotl1, Epcam, Mgp, C17h6orf62-ps1, Etnk1, Cycs, Zfand6, Mtch2, Btf3, Bud31, Slc25a10, H1f0, Pttg1ip, Rps8, Maf, Ppp2r1b, Usp2, Chmp5, Adora3, Wls, Fbxo9,
Rdh16, C18h18orf32, Snx6, Rida, Pgk1, Cltc, Ndufb11, Sdhd, Haao, Snw1, Nit1, Slc3a1, Sec11a, Atp5mc3, Slc25a3, Eps8, Kifap3, Ivns1abp, Hao2, Slc22a2, C1qbp, Pgrmc1, Zfp354a, Nedd8, Gadd45a,
Chpt1, Lypla2, Cpt1a, Anpep, Eif4g2, Minpp1, Rpl10, Rab5if, Thada, Atp5f1a, Acadm, Tsc22d4, Cstb, Degs1, Sephs2, Acsm2, Nedd4l, Rnf5, Myh9, Glod5, Ermp1, Spon1, Bckdk, Perp, Bkgd,
Ndrg1, Srsf5, Nat8f3, Rfk, Ahcy, Galm
